# EPHA4

Organism: Homo sapiens
Source: Enrichr library LINCS L1000 CRISPR KO Consensus Sigs
Set type: genes differentially expressed after knockdown, knockout, mutation or overexpression of the named gene
Resource: https://maayanlab.cloud/sigcom-lincs/#/Download

Up-regulated or higher (249):
GPX2, RFNG, P3H2, PBX1, KAT7, GSTM3, LEF1, AQP3, TNFSF10, RCN1, PLCB1, NPR3, NXN, AMIGO2, KDM5D, S100A7, CAD, TBX2, UCK2, NR0B1, GPRC5A, ITGA3, VLDLR, ERMP1, TASP1,
KIF13B, PNMA2, SERPINE2, HOPX, SEC14L1, DZANK1, ECM1, ALCAM, RPS4Y1, CHAC1, LAPTM4B, PKP4, LAMA5, SLC7A1, MSLN, ACLY, PPM1G, SLAMF1, SLPI, ALDH7A1, BABAM2, WFDC1, PTDSS1, FXYD5, AXL,
AKR1C3, S100A8, NTS, GOLGA8H, GYPC, SFTPC, GPX3, MUC4, TNNC1, CYB5A, SORBS3, PRF1, S100A9, TM4SF1, NEDD9, CXCL9, TFPI2, IKBKE, MAP3K5, ID1, MEIS1, TBC1D31, NNMT, CNDP2, RRBP1,
EEF1A2, LTBP2, PDE4D, NKG7, KCNJ16, SNCA, ABLIM1, NDNF, FASN, ODC1, PRAME, AGTR1, NEBL, SF3B3, SPOCK2, GRB7, KLRK1, VCAN, SMARCD2, VCP, TGM2, SRC, AKR7A2, PODXL, MAGEA4,
APOD, SRGN, PDZD2, PLCB4, GALNT14, LIMCH1, AFF1, XCL1, SYNE2, AEBP1, HDAC9, MSMB, GALC, IRS2, MTMR11, ADAM19, KRT18, BHLHE41, TSEN34, CBS, LGR5, MYH11, FJX1, GRWD1, NOTCH2,
NPY1R, RPIA, C3, TJP2, NIT2, MAGEA3, MLLT3, ANP32E, ADGRG6, PRKD3, PRKCA, FLRT3, PDGFA, UPK1B, DAP, FZD2, SPARC, SPOCK1, BASP1, MNAT1, SLC7A5, PTCH1, SERPINB6, DNAAF5, LRP2,
MBOAT7, SLC2A4RG, HMGCS1, HSPB8, VIM, ADAMTS1, ZNF185, BCR, BGN, LRP4, LTA4H, PSMB9, AUNIP, NME4, ANXA1, FCN3, CCL5, SLC1A5, MYH10, FERMT1, TIMM17B, AQP1, MACF1, ALDH3A1, LGALS1,
SLC17A3, SORL1, DDIT4, AOX1, TARBP1, LASP1, UBE2L6, PIAS3, EHD3, MAGEA6, RARRES1, IGLL1, MMP7, TDP1, ABCF1, BCAT2, PROM1, PLAT, FEZ1, IER3, NCAPD2, EXT1, SCGB1A1, VWF, ALDH1A1,
EPS8L2, KCNJ15, CLIC3, SIK1, CDH6, SMYD3, BAG3, CDC25B, RGS5, PFKFB3, LAMB1, SLCO1B3, ALDH3B1, CACNA1D, C7, PLAC8, RELA, TUBA1A, EDAR, JAK1, TRIM29, SLC16A4, STC1, EPS8L1, POLD1,
RHOBTB1, ZMYM2, PCCB, PLK1, HSD17B11, RAI14, PDZK1, CENPE, CXCL8, MUC16, DDX3Y, TGFA, YLPM1, PSMB8, TRAP1, APOL1, EIF1AY, MAL, SFTPD, LIG1, SLC23A2, ANOS1, GNAS, LBH

Down-regulated or lower (242):
RNASE1 ATG5 PLPP3 APOA1 CHI3L1 LY96 PLBD1 KDM6A G0S2 PRKCB RPL26L1 EMP1 CPE SLC26A2 SCG5 SLC1A3 CNIH1 INSR ZBTB18 TNC CD209 CCL8 LST1 CAB39 CXCL12
FAM110B SCYL2 CSNK1A1 RUFY3 F13A1 SST EXOC5 LYRM2 PCP4 RNF167 FKBP5 ZNF423 DNAJB9 ATP11B PDPK1 ATP5PF TMEM45A ENPP2 RPS6KA5 PGAM1 REL GSN CCL20 EIF1AX MMP8
MARCKS ZG16 DPT OLFML2B ESR1 TPST2 FBXW7 SLC43A3 PSD3 COL6A3 MAB21L1 SC5D ARMC1 SNAI2 SLC26A3 HACD3 YIPF6 FGF13 MS4A4A PSMA6 SOD2 F2RL1 ARG1 ITGAM IFNGR1
TSPAN6 PLA2G2A GPNMB CILP DENND4C MAN2A1 CAPZA2 DSE RRAGD NDP CTSH TMEM87A TRAM1 LSP1 RGL1 TYMS ADAMTS5 SPTSSA CADM1 ATF3 TPM4 CCL13 MAF ZNF91 APOB
PDP1 SELENOP IL7 GALNT6 HNMT RNFT1 IFRD2 SLC7A8 CCNG2 LYPLA1 LITAF AIF1 ASS1 ZNF430 COL3A1 ITGA6 CGRRF1 FUT8 MDM2 LUM GNA11 NDFIP1 ABHD3 FCGBP MKNK1
TMEM126B HOXC6 NUSAP1 REEP1 PNMA1 FIS1 HLA-DQA1 WASL NPY SGCE SRSF1 MAFB SOWAHC MMP9 C1QA SMAD1 RCBTB2 SLC16A1 MTUS1 MAN1A1 CPVL VGLL4 OLFM4 FLVCR2 PLIN2
NIT1 PEG3 MAPK6 PPP2R3C SCAMP1 PTX3 TMT1A COL6A1 APPL2 CDA TMSB15A PTGER3 TREM2 CTSK NCK1 DHRS2 CLDN8 CKS2 MPPED2 CITED2 SGPP1 IFI6 PRDX2 TNFAIP8 IGFBP5
SRSF10 ELL2 LTF EPHX1 GATM TMEM176B MMP1 TEX10 MFAP5 COX7B LSM5 CXCL13 TANK GOT1 GGH LGALS3 CA2 CRK FMOD PTER PTGES CCNC ORC4 PCSK5 RTL8C
TUBB2A NDN MMP3 FGL2 ALOX5 CHI3L2 CLIC2 ZFPM2 RTN2 HPGD UGCG ITPR1 TMEM70 ANPEP YIPF5 KLF7 ZWILCH RETREG1 CD52 ADH1C GOLM1 MCTS1 SPINK1 DLK1 WSB1
MMD IQGAP2 SLC25A46 PDLIM4 CDC37L1 TSPYL5 TBC1D9 MAGT1 AZGP1 MYBPC1 CLDND1 TIMP3 ERGIC2 COL6A2 NUPR1 SMAD4 SDC2
